Organism: Homo sapiens
Source: Harmonizome dataset Carcinogenome Chemical Perturbation Carcinogenicity Signatures
Set type: small molecule perturbation
Association: gene-small molecule perturbation associations by differential expression of gene following small molecule perturbation
Measurement: gene expression by L1000 assay

Increased expression (16):
- UBQLN2 (ubiquilin 2)
- TOMM34 (translocase of outer mitochondrial membrane 34)
- MAMLD1 (mastermind like domain containing 1)
- INTS3 (integrator complex subunit 3)
- SQOR (sulfide quinone oxidoreductase)
- ACAA1 (acetyl-CoA acyltransferase 1)
- CRELD2 (CRELD disulfide isomerase 2)
- HGS (hepatocyte growth factor-regulated tyrosine kinase substrate)
- ATG7 (autophagy related 7)
- CRBN (cereblon)
- TCEA2 (transcription elongation factor A2)
- SLC75A1 (solute carrier family 75 member 1)
- NDUFS6 (NADH:ubiquinone oxidoreductase subunit S6)
- SERPINA10 (serpin family A member 10)
- TYK2 (tyrosine kinase 2)
- CRIPT (CXXC repeat containing interactor of PDZ3 domain)

Decreased expression (41):
ISOC1 IARS2 KRT14 KBTBD2 CDKN1B ZMYM2 CLTB GALNT6 LSM5 RPP38 MACF1 MTERF3 LORICRIN ZNF217 CALML4 PLEKHS1 DPY19L1 FKBP9 IGFBP7 GRHL2 DSG1 FLG ALOX12B FAM234B KRT1
CDH5 ZMPSTE24 AVL9 OTUB2 LCE2B TFAP2A LOC124906748 SPRY1 RAB3GAP2 SNRPE SP3 SEMA3G CSF2RB KRT2 TEC COXFA4L2

Gene list: CRCGN017_MCF10A.TP53.M_24H:J10
caprolactam 99.8 um perturbation at 24 h in MCF10A.TP53.M (Carcinogenome)
